Gene set: BRD-A85587465_-666_MCF7_24.0_h_10.0_um
Species: Homo sapiens
Database: Harmonizome dataset LINCS L1000 CMAP Signatures of Differentially Expressed Genes for Small Molecules
Set type: small molecule perturbation
Association: gene-small molecule associations by differential expression of gene following small molecule perturbation
Measurement: gene expression by L1000 assay

Increased expression (27):
- FADS1 (fatty acid desaturase 1)
- HEPH (hephaestin)
- MSMO1 (methylsterol monooxygenase 1)
- SAT1 (spermidine/spermine N1-acetyltransferase 1)
- CSTA (cystatin A)
- PRKCQ (protein kinase C theta)
- HMGCS1 (3-hydroxy-3-methylglutaryl-CoA synthase 1)
- CEACAM5 (CEA cell adhesion molecule 5)
- CDH11 (cadherin 11)
- SERPINA1 (serpin family A member 1)
- VAV3 (vav guanine nucleotide exchange factor 3)
- HOPX (HOP homeobox)
- TM4SF1 (transmembrane 4 L six family member 1)
- FADS2 (fatty acid desaturase 2)
- IL32 (interleukin 32)
- DUSP6 (dual specificity phosphatase 6)
- HOMER1 (homer scaffold protein 1)
- CD58 (CD58 molecule)
- ACAT2 (acetyl-CoA acetyltransferase 2)
- CXCL14 (C-X-C motif chemokine ligand 14)
- GZMB (granzyme B)
- 1060P11.3
- SLC39A4 (solute carrier family 39 member 4)
- IDI1 (isopentenyl-diphosphate delta isomerase 1)
- ENO2 (enolase 2)
- HPGD (15-hydroxyprostaglandin dehydrogenase)
- COL1A1 (collagen type I alpha 1 chain)

Decreased expression (17):
LPL SPARCL1 ADH1B RGCC DEFB1 EPB41L3 OSBPL1A OLFML2A STEAP3 CD81 HSP90AA1 MAP7 LIMCH1 RNF167 AQP1 HSPD1 CCT2
